# SHROOM3

Organism: Homo sapiens
Source: Harmonizome dataset CM4AI KOLF21J CRISPRi Gene Perturbation Atlas
Set type: gene perturbation
Association: gene-gene perturbation associations by differential expression of gene A following perturbation of gene B
Measurement: gene expression by RNA-seq

shroom family member 3. This gene encodes a PDZ-domain-containing protein that belongs to a family of Shroom-related proteins. This protein may be involved in regulating cell shape in certain tissues. A similar protein in mice is required for proper neurulation. [provided by RefSeq, Jan 2011] (NCBI Entrez Gene Database, 57619)

Increased expression (229):
USH1G, ANKRD22, EGFL6, NANOS3, HES5, UNC13C, TM4SF20, PCDHGB3, MYBPC1, CCL3, HEATR9, CTRC, TREM2, MEP1A, KLHL35, HNF4A, LOX, SBK3, SBK2, SIX3, TMPRSS11D, CARD16, GJB5, BMP8B, HSD3B7,
CCDC38, NUDT18, NPIPA8, GNRHR, MYO1G, TMC3, OR4D9, CREB1, HMX1, TDRD1, TRPV6, ANKRD34C, LRG1, BATF, ASB17, TAS2R1, TNFSF10, MFAP5, SPINT3, C11orf86, FBLN7, CHRNB4, COX7A1, DNAAF19, AVPR1B,
ST6GALNAC2, RAX2, CAPN9, ACER1, ACTA2, ELOVL3, FMO2, CEACAM6, ZAR1, C3AR1, CCN6, EXOC1L, LRRC8C-DT, NOTCH2NLB, SMIM35, TMEM272, PPDPFL, HYCC2, CLXN, G6PC1, CEACAM5, APOBEC3G, CYP2C8, CFAP43, SPMIP9,
TMCO2, PSAPL1, CD48, THPO, CLDN9, TUBA3E, PCDHA8, C1QL2, RASAL3, NPFF, C1QTNF9B, CSGALNACT1, NEURL3, ACSL5, MYPN, TUBA4B, LTF, ASIC3, EXOC3L1, ACTL8, PRR22, ADGRF4, VAX1, TFAP2A, DACT3,
EBF2, IL17REL, RND3, MYF6, SLA2, NOG, TIGIT, TBPL2, SLC7A4, SCN3A, ACKR2, TMIGD3, PDCD1, ZMYND12, ZNF471, PAG1, KRT17, CST1, CTAGE15, KCNS1, AMN, OTOP2, PENK, C1orf105, IGIP,
ACSS1, SMPD1, SRD5A2, SIDT1, SLC17A8, EPGN, ANKRD63, C2orf66, SLC7A9, SLC52A1, POLR3E, CLEC4D, IL36R, PSKH2, SFRP5, CFI, SLITRK1, FITM1, SLC51B, TMEM88, NLRP5, ST18, ACADS, TMEM52B, CYP3A43,
FRMPD1, ISLR2, TGM7, SDSL, ANXA2R, ASCL3, KCNK15, POTEI, MMP3, C4BPA, OXER1, ERAP2, PCDHGA12, LRRC74A, PRSS22, SLCO1C1, ERAL1, NAT10, IAPP, CIZ1, H2AC13, DNMT1, PLK2, THOC1, PGBD5,
BRPF1, VAMP8, HMGCL, CBX6, FHL2, DNAJC10, GPX4, FGFBP3, WDR17, ZNF333, IMMP2L, CYP11A1, RELN, GABBR1, TWNK, PNMA8B, FOXK1, SRP9, ZNF664-RFLNA, NECAB1, AKIRIN1, AHSP, SYNRG, GNG11, RPS12,
ZKSCAN2, SASH1, NXT1, CRIPTO, KDR, ZNF709, MLLT11, ARHGAP26, THSD7A, PHLDB2, ZNF69, YWHAZ, WWOX, GGNBP2, TBP, ACMSD, PPP1R1C, PRRC2B, LMBRD2, ABRAXAS1, HACL1, ATP5MC3, PTPA, DMD, LYPLA1,
YIPF5, UNC13B, AGAP3, TCF7L1

Decreased expression (106):
- GNMT (glycine N-methyltransferase)
- STUM (stum, mechanosensory transduction mediator homolog)
- CCDC74B (coiled-coil domain containing 74B)
- FRAT1 (FRAT regulator of Wnt signaling pathway 1)
- GPRC5C (G protein-coupled receptor class C group 5 member C)
- MYH3 (myosin heavy chain 3)
- RBP7 (retinol binding protein 7)
- PNPLA5 (patatin like domain 5, triacylglycerol lipase)
- LIN37 (lin-37 DREAM MuvB core complex component)
- ADORA2A (adenosine A2a receptor)
- STYX (serine/threonine/tyrosine interacting protein)
- RAI14 (retinoic acid induced 14)
- GDF3 (growth differentiation factor 3)
- LRTM3 (leucine rich repeat transmembrane protein 3)
- ELFN2 (extracellular leucine rich repeat and fibronectin type III domain containing 2)
- NECTIN4 (nectin cell adhesion molecule 4)
- MROH5 (maestro heat like repeat family member 5 (gene/pseudogene))
- ANKRD37 (ankyrin repeat domain 37)
- MPPED1 (metallophosphoesterase domain containing 1)
- KMO (kynurenine 3-monooxygenase)
- SGK2 (serum/glucocorticoid regulated kinase 2)
- DCST1 (DC-STAMP domain containing 1)
- MSC (musculin)
- TGFB3 (transforming growth factor beta 3)
- RSBN1L (round spermatid basic protein 1 like)
- HAS1 (hyaluronan synthase 1)
- BEST2 (bestrophin 2)
- ACOT12 (acyl-CoA thioesterase 12)
- TMOD4 (tropomodulin 4)
- EFCAB9 (EF-hand calcium binding domain 9)
- CHL1 (cell adhesion molecule L1 like)
- NPM2 (nucleophosmin/nucleoplasmin 2)
- SPACDR (sperm acrosome developmental regulator)
- INSL3 (insulin like 3)
- FNDC11 (fibronectin type III domain containing 11)
- NAT2 (N-acetyltransferase 2)
- GPR150 (G protein-coupled receptor 150)
- HPX (hemopexin)
- ZCCHC18 (zinc finger CCHC-type containing 18)
- CFAP100 (cilia and flagella associated protein 100)
- GRIN3B (glutamate ionotropic receptor NMDA type subunit 3B)
- CYP2C18 (cytochrome P450 family 2 subfamily C member 18)
- SAXO5 (stabilizer of axonemal microtubules 5)
- VSTM1 (V-set and transmembrane domain containing 1)
- TEKT3 (tektin 3)
- CBX4 (chromobox 4)
- FBXO41 (F-box protein 41)
- RBBP6 (RB binding protein 6, ubiquitin ligase)
- CASP10 (caspase 10)
- RPS6KA4 (ribosomal protein S6 kinase A4)
- MAP7 (microtubule associated protein 7)
- DESI2 (desumoylating isopeptidase 2)
- SBSPON (somatomedin B and thrombospondin type 1 domain containing)
- TMEM178B (transmembrane protein 178B)
- KIFC1 (kinesin family member C1)
- ZNF732 (zinc finger protein 732)
- TM6SF2 (transmembrane 6 superfamily member 2)
- MOB1B (MOB kinase activator 1B)
- SHANK3 (SH3 and multiple ankyrin repeat domains 3)
- PDLIM3 (PDZ and LIM domain 3)
- GABPB2 (GA binding protein transcription factor subunit beta 2)
- ALPK1 (alpha kinase 1)
- CYP4Z1 (cytochrome P450 family 4 subfamily Z member 1)
- DNAJB7 (DnaJ heat shock protein family (Hsp40) member B7)
- PEX39 (peroxisomal biogenesis factor 39)
- KDM4D (lysine demethylase 4D)
- ANKFY1 (ankyrin repeat and FYVE domain containing 1)
- ESCO1 (establishment of sister chromatid cohesion N-acetyltransferase 1)
- MINPP1 (multiple inositol-polyphosphate phosphatase 1)
- CIAO2A (cytosolic iron-sulfur assembly component 2A)
- CNOT10 (CCR4-NOT transcription complex subunit 10)
- NUDT12 (nudix hydrolase 12)
- MEGF11 (multiple EGF like domains 11)
- UBFD1 (ubiquitin family domain containing 1)
- ARSL (arylsulfatase L)
- RBKS (ribokinase)
- PARD6G (par-6 family cell polarity regulator gamma)
- GPM6A (glycoprotein M6A)
- CAMK2D (calcium/calmodulin dependent protein kinase II delta)
- STRIP1 (striatin interacting protein 1)
- AAMDC (adipogenesis associated Mth938 domain containing)
- KIRREL1 (kirre like nephrin family adhesion molecule 1)
- NUP50 (nucleoporin 50)
- MRPL37 (mitochondrial ribosomal protein L37)
- STMN2 (stathmin 2)
- SLC7A2 (solute carrier family 7 member 2)
- ARPC5L (actin related protein 2/3 complex subunit 5 like)
- STOX1 (storkhead box 1)
- CASTOR1 (cytosolic arginine sensor for mTORC1 subunit 1)
- PPP4R4 (protein phosphatase 4 regulatory subunit 4)
- IARS1 (isoleucyl-tRNA synthetase 1)
- KNSTRN (kinetochore localized astrin (SPAG5) binding protein)
- BEND5 (BEN domain containing 5)
- ZIC1 (Zic family zinc finger 1)
- FOXI3 (forkhead box I3)
- GCNT7 (glucosaminyl (N-acetyl) transferase family member 7)
- C19orf44 (chromosome 19 open reading frame 44)
- MBOAT2 (membrane bound glycerophospholipid O-acyltransferase 2)
- RACGAP1 (Rac GTPase activating protein 1)
- TAF1B (TATA-box binding protein associated factor, RNA polymerase I subunit B)
- CABLES2 (Cdk5 and Abl enzyme substrate 2)
- PPP3CA (protein phosphatase 3 catalytic subunit alpha)
- C3orf70 (chromosome 3 open reading frame 70)
- KIN (Kin17 DNA and RNA binding protein)
- SLC35A5 (solute carrier family 35 member A5)
- ZNF490 (zinc finger protein 490)
